Organism: Mus musculus (genes given as human orthologs)
Source: ChEA3 benchmark signatures
Content: genes that go up after a single transcription factor is knocked out, knocked down or overexpressed (GEO study)

Genes (219):
ABCB10, ADAMTSL5, ADGRA2, ADGRF5, ADM, AFF3, AKAP12, ANG, AP1S2, APCDD1, ARHGAP24, ARHGDIB, ARMCX1, ATP6AP2, ATRNL1, BAIAP2L1, BEND6, BHLHE41, BICD2, BMP2K, BMPER, BRINP1, BTBD3, C1GALT1, CAP2,
CAPN6, CARNS1, CCN2, CD109, CDH13, CDH2, CDYL2, CGNL1, CHEK1, CHN1, CHST2, CHST7, CITED1, CLPTM1L, CNPY3, COL11A1, COL12A1, COL2A1, COLEC10, COPA, CPEB2, CRIM1, CSPG4, CTSL, DDHD1,
DENND5B, DIPK1A, DKK2, DLK2, DUSP1, DUSP16, DUSP3, DUSP6, DYNLT2B, EBF1, EDN1, EFNA5, EFNB2, ENDOD1, ENPP2, EPHA4, EPS8, ERMP1, ETV1, FAHD1, FAM20C, FAM43A, FAT1, FEZ1, FGF9,
FLT1, FOXC2, FOXN3, FST, FXYD5, GALC, GARIN1B, GASK1B, GNAO1, GNL3L, GPNMB, HEXA, ICA1, IDI1, IER3, IFIT2, INHBB, INSIG1, KAT2B, KDM2B, KLHL2, KRT19, LAMA5, LAYN, LBH,
LCORL, LDLR, LIPG, LMTK2, LOXL1, LPIN3, LPL, LRCH2, LRRC1, LRRC8B, LTBP2, LYSET, MAFF, MAPRE2, MBOAT2, MCAM, MESD, MFAP3L, MFSD2A, MGP, MICU3, MINDY3, MKRN3, MOGAT2, MOSPD2,
MPP7, MSMO1, MTHFD2L, MTUS1, NAF1, NAP1L2, NECTIN2, NEDD9, NEO1, NID2, NOX4, NPY1R, NT5E, OGFRL1, OTUD1, OXSR1, PARM1, PBK, PCOLCE2, PDGFB, PDGFD, PDIA5, PEAK1, PFKP, PIEZO2,
PKNOX2, PLCB4, PLOD3, POLE2, PREX2, PRICKLE1, PRR5L, PRSS35, PSMD10, PTCHD4, PTPRG, PTPRM, PXDC1, PXK, RASA2, RASSF1, RGS2, RGS4, RHAG, RNF128, ROBO1, RPS6KA5, RRM2, RUNX1T1, SC5D,
SCARA3, SCARB2, SEMA3B, SEMA3C, SERINC5, SERPINE1, SH3RF2, SINHCAF, SLC1A6, SLC6A17, SLIT2, SMOC2, SORT1, SPP1, SRD5A1, ST6GAL1, STC2, SYNPR, TAGLN3, TEC, TENT5D, TFPI, TGFB2, TIFA, TLL1,
TMED3, TMEM171, TMEM60, TNC, TNFRSF21, TRPC1, TSLP, TTC9, TXNDC12, TXNDC16, UBQLN2, UCHL1, USP49, VAV3, VEGFC, WNT5A, XDH, ZDHHC2, ZHX2

Experiment: KDM2B OE MOUSE GSE34691 CREEDSID GENE 354 UP
